Hyperactivation Sympathetic Nerves Melanocyte GSE131566 1
Mus musculus, Enrichr library RNAseq Automatic GEO Signatures Mouse

Study: GSE131566
Set type: genes differentially expressed between conditions of a GEO RNA-seq study

Up-regulated or higher (250):
Asns, Atp6v1b2, Tex2, Cd44, Hsp90aa1, Ago2, Cspg4, Pi4k2b, AI846148, Rapgef2, Tor1aip2, Sorbs3, Vim, Gadd45b, Irf7, St6galnac3, Sema3b, Gas2l3, Lgals3, Hspe1, Cd63, Krt71, St3gal1, Rbpms2, Emid1,
Snx15, Coro2a, Bub1b, Dusp9, Rpl14-ps1, Mapt, Hspa1b, Sprr2a2, Wdr1, Rsad2, Stxbp1, Fn1, Gm10359, Gm12671, Gtse1, Slc6a17, Sparc, Rnf213, Angptl4, Sertad4b, Nes, Parg, Scly, Tyrp1, Dlgap5,
Gm15542, Osmr, Stfa1, Gm21970, Bnc2, Apod, Prune2, Oca2, Aars1, Agps, Gm21742, 5031439G07Rik, Cdk2, Met, Bid, Ccn3, Spp1, Vasn, Anxa11, Ctsz, Kcnn4, Cpeb1, Ddx21, Ceacam2, Gusb,
Niban1, Plekho1, Sdf2l1, Actg2, Nceh1, Pacs1, Atp11a, Tmem108, Bag3, Nedd4l, Trib1, Mthfd2, Gpr15lg, Usp18, Map7d1, Lgmn, Specc1, Akt3, Tinagl1, Lgals9, Stip1, Bax, Prex1, Olfm1, Ccna2,
Cmpk2, Mgat4b, Iqgap2, Rragd, Myo7a, Slc7a1, Ndn, Yars1, Fbln5, Bcl3, Gm45140, Lima1, LHFP, Rap2a, Klhl13, Slc45a2, Oas1g, Serpinh1, Dusp4, Gm10146, Gdf15, 2610318N02Rik, Pald1, Ifi35, Rasgef1c,
Map1b, Igsf8, Sntb2, Bop1, Oasl1, Fez1, Bst2, Eogt, Txnrd1, Hyou1, Adam10, Ddit4l, Krt25, Pvr, Trpm1, Srxn1, Rab34, Acsl3, B4galt5, Ddah1, Adgre5, Klk6, Iars1, Serpine2, Isg15,
Slc3a2, Ca4, Mcam, BC100530, Basp1, Atp1a1, Tubb6, Gpnmb, Oasl2, Nfatc2, Hs6st2, Aen, Prn, Arhgap28, Hsph1, Ckap2l, Nsd2, Hspa1a, Ccng1, Renbp, Nr4a2, Prss12, Piezo1, Srf, Nckap5l,
Lhfpl2, Plekho2, Id3, Pakap, Lyset, Sprr2a1, Rpl39-ps1, Grb10, Exo1, Stat3, Eng, Grin2b, Myo5a, Rab31, Osbpl6, Epb41l3, Syt4, Sat1, Adcy7, Pmel, Dlx3, Ckb, Glcci1, Atp6v0b, Usp2,
Pde10a, Plod2, Mef2c, Fam174b, Synpo, Scpep1, Loxl2, Gen1, Dnmt3a, Gnpda1, Bend6, Ifi44, Nek6, Spag5, Snx30, Sbno2, Nid1, Pmepa1, Krt6b, Eps8, Nkd2, Tspan4, Sdcbp, Litaf, Dnajc3,
Pde4d, S1pr3, Mid1-ps1, Slc7a5, Plekha8, Herc6, Parp9, Slc43a1, Acvr1c, Slc24a4, Gtf2h1, Washc2, Trim34a, Ttc7b, Tbc1d2b, Nrcam, Ogfr, Taok3, Eif2ak2, Slc38a1, Serpinb1a, Tnpo1, Ftl1, Igf2r, Hexa

Down-regulated or lower (250):
4930523C07Rik, Aadac, Abhd14b, Abi3bp, Ackr4, Acp5, Acsbg1, Acss2, Adgrg6, Adgrl3, Adh7, Ajuba, Akr1c18, Alad, Aldh3a1, Aldh3b2, Alox12e, Ano7, Ano9, Apoc1, Apoe, Arhgef19, Arhgef4, Atp6-ps, Atp6v0a4,
Atp6v1c2, Avpr1a, Bbox1, Bcl11b, Bcl2l14, Bmp7, Camsap3, Casp14, Cav2, Ccdc120, Ccdc3, Ccl27a, Ccl27al, Cd109, Cdca7l, Cdcp1, Cdh13, Cebpa, Chst15, Cirbp, Cish, Clca3a1, Clca3a2, Cldn8, Clvs1,
Col7a1, Coro1a, Csprs, Cst6, Cubn, Cyp1b1, Cyp27a1, Dapk2, Defb1, Defb6, Dlk2, Gpt, Efnb1, Efnb2, Efs, Egr1, Egr2, Ell3, Emp2, Endod1, Epha1, Ephb6, Ephx2, Eps8l1, Eps8l2,
Esrp1, Esrp2, Esyt3, Exph5, Fcgbp, Fermt1, Fgfbp1, Foxq1, Foxred2, Frem2, Fry, Fst, Fut1, Fzd6, Galnt18, Gata3, Gata6, Ggh, Ggta1, Gjb4, Gm15433, Gm28437, Gm29216, Gm8113, Gm9923,
Gstm2, Guca2a, H2-Q7, H60c, Heph, Ier2, Igfbp4, Igsf9, Il11ra1, Il12rb2, Il15ra, Il1r1, Il1r2, Il20rb, Il34, Irf5, Itih5, Jag2, Jam2, Kank1, Kcnj16, Klc3, Krt15, Krt5, Krt79,
Lacc1, Lamb3, Lratd1, Lrig1, Lrp4, Lrrc1, Ltbp4, Mab21l4, Maob, Matn2, Mical2, Mnmip1, Moxd1, mt-Atp8, mt-Co1, mt-Co2, mt-Co3, mt-Nd1, mt-Nd2, mt-Nd6, Mtrnr2l7, Mylip, Nebl, Net1, Nfe2l3,
Nfkbiz, Nlrp10, Npy, Nt5e, Ociad2, Osbpl5, P2ry1, Palmd, Paqr4, Pard6g, Pdlim2, Pdlim4, Pdzd2, Pglyrp4, Pik3c2g, Pkib, Pkp1, Pkp3, Plch2, Plek2, Plxdc1, Pou2f3, Pou3f1, Ppl, Prickle2,
Prickle3, Prkcb, Prlr, Prom2, Psph, Ptgdr, Ptn, Pycard, Rab3d, Rapgef5, Rapgefl1, Rarg, Rasgrp1, Rassf10, Rassf9, Reep5, Rgcc, Rhbdl2, Ripk4, Rnase1, Rnase4, Rnf43, S100a16, S1pr5, Sack1b,
Sack1f, Sack1g, Scin, Sdc1, Sec14l4, Sema3d, Sema4a, Sh2d4a, Sh3rf2, Skint1, Skint2, Skint4, Slc16a13, Slc16a14, Slc22a4, Slc9a9, Slco2a1, Slco2b1, Slit3, Sostdc1, Sox21, Sox7, Sprr4, Stap2, Sult5a1,
Sun3, Susd2, Sytl1, Tcerg1l, Tchh, Tfap2e, Thbd, Thrb, Tiam1, Tincr, Tnfaip8, Tns4, Tpbg, Trim29, Trp63, Trpv3, Tspyl5, Ttll10, Tyrobp, Ucp2, Ugt1a6a, Vdr, Vwa2, Zbtb7c, Zfp932
